Set: bromocriptine-4604
Species: Homo sapiens
Database: Harmonizome dataset CMAP Signatures of Differentially Expressed Genes for Small Molecules
Set type: small molecule perturbation
Association: gene-small molecule associations by differential expression of gene following small molecule perturbation
Measurement: gene expression by microarray

Increased expression (99):
- ALDOB (aldolase, fructose-bisphosphate B)
- ALK (ALK receptor tyrosine kinase)
- ARHGAP26 (Rho GTPase activating protein 26)
- ARHGAP28 (Rho GTPase activating protein 28)
- ARHGAP35 (Rho GTPase activating protein 35)
- ARID3A (AT-rich interaction domain 3A)
- BDKRB1 (bradykinin receptor B1)
- BGN (biglycan)
- C2CD2L (C2CD2 like)
- C3AR1 (complement C3a receptor 1)
- CABP5 (calcium binding protein 5)
- CACNA1G (calcium voltage-gated channel subunit alpha1 G)
- CACNA2D1 (calcium voltage-gated channel auxiliary subunit alpha2delta 1)
- CELA2A (chymotrypsin like elastase 2A)
- CNTFR (ciliary neurotrophic factor receptor)
- COL3A1 (collagen type III alpha 1 chain)
- COQ7 (coenzyme Q7, hydroxylase)
- CRYGD (crystallin gamma D)
- DKKL1 (dickkopf like acrosomal protein 1)
- DNAI2 (dynein axonemal intermediate chain 2)
- DOK3 (docking protein 3)
- EBF2 (EBF transcription factor 2)
- EDA (ectodysplasin A)
- EDNRA (endothelin receptor type A)
- EFS (embryonal Fyn-associated substrate)
- ERN2 (endoplasmic reticulum to nucleus signaling 2)
- ETV1 (ETS variant transcription factor 1)
- FFAR2 (free fatty acid receptor 2)
- FGF18 (fibroblast growth factor 18)
- FGF21 (fibroblast growth factor 21)
- GADD45GIP1 (GADD45G interacting protein 1)
- GALNT3 (polypeptide N-acetylgalactosaminyltransferase 3)
- GLS (glutaminase)
- GNG4 (G protein subunit gamma 4)
- HMG20B (high mobility group 20B)
- IBA57 (iron-sulfur cluster assembly factor IBA57)
- IDH2 (isocitrate dehydrogenase (NADP(+)) 2)
- IGH (immunoglobulin heavy locus)
- ITGA4 (integrin subunit alpha 4)
- KCNC1 (potassium voltage-gated channel subfamily C member 1)
- KCNQ1 (potassium voltage-gated channel subfamily Q member 1)
- KLRB1 (killer cell lectin like receptor B1)
- LILRA1 (leukocyte immunoglobulin like receptor A1)
- LINC00652 (long independently transcribed non-coding RNA 652)
- LRRC32 (leucine rich repeat containing 32)
- LY6G6C (lymphocyte antigen 6 family member G6C)
- LYRM9 (LYR motif containing 9)
- MAST2 (microtubule associated serine/threonine kinase 2)
- MCM3AP (minichromosome maintenance complex component 3 associated protein)
- MFAP3L (microfibril associated protein 3 like)
- MIR9-1HG (MIR9-1 host gene)
- MR1 (major histocompatibility complex, class I-related)
- MSR1 (macrophage scavenger receptor 1)
- MVB12B (multivesicular body subunit 12B)
- N4BP2L2-IT2 (N4BPL2 intronic transcript 2)
- NCLN (nicalin)
- NDUFA2 (NADH:ubiquinone oxidoreductase subunit A2)
- NEK11 (NIMA related kinase 11)
- NOS1AP (nitric oxide synthase 1 adaptor protein)
- NPY4R (neuropeptide Y receptor Y4)
- OPCML (opioid binding protein/cell adhesion molecule like)
- OTOF (otoferlin)
- P2RY6 (pyrimidinergic receptor P2Y6)
- PAEP (progestagen associated endometrial protein)
- PAX8 (paired box 8)
- PCSK6 (proprotein convertase subtilisin/kexin type 6)
- PDGFA (platelet derived growth factor subunit A)
- PHF20L1 (PHD finger protein 20 like 1)
- PLEKHF1 (pleckstrin homology and FYVE domain containing 1)
- POU1F1 (POU class 1 homeobox 1)
- PRB4 (proline rich protein BstNI subfamily 4)
- PRF1 (perforin 1)
- PRPH (peripherin)
- PTPRF (protein tyrosine phosphatase receptor type F)
- RAB26 (RAB26, member RAS oncogene family)
- RANBP1 (RAN binding protein 1)
- RETREG1 (reticulophagy regulator 1)
- RNF126P1 (ring finger protein 126 pseudogene 1)
- SELENOP (selenoprotein P)
- SGK2 (serum/glucocorticoid regulated kinase 2)
- SIGLEC8 (sialic acid binding Ig like lectin 8)
- SLC4A4 (solute carrier family 4 member 4)
- SLC7A8 (solute carrier family 7 member 8)
- SNCG (synuclein gamma)
- SP110 (SP110 nuclear body protein)
- ST8SIA4 (ST8 alpha-N-acetyl-neuraminide alpha-2,8-sialyltransferase 4)
- TAPBPL (TAP binding protein like)
- TMOD1 (tropomodulin 1)
- TRPM1 (transient receptor potential cation channel subfamily M member 1)
- TSHR (thyroid stimulating hormone receptor)
- TTC22 (tetratricopeptide repeat domain 22)
- VAMP5 (vesicle associated membrane protein 5)
- VAPB (VAMP associated protein B and C)
- VCAN (versican)
- VIPR2 (vasoactive intestinal peptide receptor 2)
- VPS41 (VPS41 subunit of HOPS complex)
- VSX1 (visual system homeobox 1)
- ZC2HC1C (zinc finger C2HC-type containing 1C)
- ZNF471 (zinc finger protein 471)

Decreased expression (99):
AAAS, ABCA7, ADAM15, ADAT1, ADGRA3, AFAP1, AHDC1, AKR1B1, AKT1, ANG, APOLD1, ARHGAP45, ARHGEF28, ARRB2, ASCC2, BCORL1, CA5BP1, CBX8, CCZ1B, CENPT, CGA, CHD8, CHRNB1, CLCF1, CLDN4,
CLSPN, CNNM4, DEAF1, DEF6, DHX35, DNM3, ETNK2, FAM110B, FZD8, GCNT2, GNB1L, GPR176, HLA-J, HYMAI, INF2, IRF1, KCTD20, KIAA0513, KLF13, MAN2C1, MBIP, MBTPS2, MCOLN1, MFSD11, MX1,
NDP, NFKBIL1, NOL12, NUPR1, OR1G1, PAK6, PECR, PES1, PID1, PKD1L1-AS1, PLAC8, PLAG1, PLEKHJ1, PLEKHO1, POLA1, POLE, POLL, PPP2R1A, PPP4R3B, PTK7, PTPN14, RUSC2, SCIN, SCN1B, SLC20A2,
SLC35F6, SLIT2, SNIP1, SREK1IP1, STX1A, SUGP1, SYNE3, SYTL2, TCTN2, THBS3, THOP1, TLN1, TNFRSF14, TPST1, TUBA3C, TUBG2, ZFAND3, ZMAT5, ZNF276, ZNF606, ZNF692, ZNF816, ZNF839, ZSCAN26
